Set: BRD-K74095559
Species: Homo sapiens
Database: Harmonizome dataset LINCS L1000 CMAP Chemical Perturbation Consensus Signatures
Set type: small molecule perturbation
Association: gene-small molecule associations by differential expression of gene following small molecule perturbation
Measurement: gene expression by L1000 assay

Increased expression (253):
ENOSF1 CFL1 ADGRA3 MSRA IFNB1 GFRA4 ZNF835 ZER1 KRT10 UBE2E3 TREML2 NOTCH4 RPS23 FCAR INPP1 DRD5 AQP2 DENND2D OLIG2 SLC13A3 LRRN2 CA14 ASPH DHDDS RALB
NETO2 CLCA4 ZNF507 RASL10A EIPR1 SLC25A24 RNF138 KRTAP5-8 FAM149A SQOR CPN1 AMFR SMCHD1 ZNF280A RFPL3 SERPINB2 KIR2DL1 PKLR ARL2BP TMEM134 MAGEH1 GPR37 DGKG SYNDIG1 GLIPR1
FARP1 TADA2A TRMT13 TMEM248 CYP4F3 ADSS2 PDGFC EPCAM PSMA7 GPR132 INSL5 SERPINB10 KCTD20 DPAGT1 TMEM63A DCTD GBE1 CPM KCNJ6 CPEB1 EIF3J SFRP1 ZNF816 DPP6 PSME3IP1
VENTX PCDHGA9 PHKB CXCR2 IFNA7 RRH RMI1 YES1 ELOVL1 CASR SLC5A7 PTPRO MOCS2 CYFIP1 CADM3-AS1 MEFV SCD5 TDP2 PRPF38B CEP170B RAB25 PRRG4 CADPS2 PTPN12 SLC4A4
EREG FRAS1 DHRS9 SLC8A2 LRRC8D ZKSCAN3 TCF12 B4GALNT1 IFNA4 GLS2 PPP1R17 OSBPL11 SLC5A2 CRYAA B3GAT1 ASIC4 SMC4 CD1A TCERG1 PPA2 CCDC177 UMPS ECHDC1 VPS9D1 PKP3
ZNF814 NUDT11 DCAF7 CCNC CTDSP2 GNG5 MNDA ELK4 MAD2L1BP SLC12A3 BARX1 ZNF804A FANCI PRY FMO1 GRM2 RRAGA DYNC1I2 SEMA4G CLDN15 DLK2 DPY19L1 CHRNA2 STEAP1B SIRAL2
FLRT1 TTC22 PTGER3 PTAFR IFNA10 ADAMTSL4 KHDRBS2 METTL9 ELAVL2 RPRD1A SLCO2B1 MME BAZ1B APOL5 SELENOF ATAT1 RSU1 MDM2 GPRC5D DCK SLC20A2 TTYH1 BSPRY KCNE2 OR7A5
GABBR1 ACVR2B-AS1 CDK4 OR5I1 MSL1 TCTN2 NELFCD ZNF74 GGTLC2 HLA-DOB CCND3 NHERF4 ANXA1 MPHOSPH6 CRYBG2 EGLN1 CAPN3 ZNF629 UBE2I ADAM9 PLAGL1 CA9 RPL30 TMPRSS11E INE1
CRYZ SSX2IP TJAP1 SECTM1 FANCE CYRIB IFT57 PPP1R1A COPS6 GAD2 GNB5 TEX10 ELK3 CAND1 NKX2-2 ACSM5 SNU13 FCMR QDPR GCLC KDM4B KIF25 HIPK2 BBOX1 ANAPC13
GLYAT PCDH17 CTBS LUC7L PCDHA3 KIR2DL4 AQP3 MTARC1 DHFR KLK6 EYA2 PRTN3 CEBPE UMOD VTCN1 MFSD1 FPR2 PDE9A KLF2 ABCE1 LALBA TPRKB SLC17A6 FRK SH3GLB1
USP14 C3AR1 DNAL4

Decreased expression (229):
SERTAD3, ASXL1, FYCO1, SCCPDH, GID4, LRCH1, MN1, IL3, AGMAT, IZUMO4, EEF1A2, RPIA, GNRH1, IQSEC1, CEP112, MINDY2, NR2C1, NDUFAF5, IL32, TSC1, TFPT, ARID4B, SAP30L, NPVF, SLC25A31,
DAG1, CBLB, MARCHF6, RBCK1, ATP6V0A4, FOXN3, IL21R, H2BC14, GPC4, GPRC5C, EPHA7, ECH1, TNFRSF9, CALHM2, ACADL, STK25, EDIL3, MAP4K2, KDM4D, MAF, PIGA, CHD1, MSX2, COL21A1, SORL1,
POU3F1, SEC14L4, HMGN5, PEX5, TEX14, OR3A2, MYCT1, ANO10, DHRS3, CDR1, MYLK3, IFI44, NEDD9, BMP6, ANGEL2, CEP295, OSR2, SULT1C2, CEP85, UROS, NEU2, UQCRC1, ETFA, TRAF1, CYP3A4,
IRGQ, IL33R, TNFAIP3, PAGE1, BCL2L1, PRKAA1, NFKBIA, DNAJC28, IRX5, HRC, CUL3, ZDHHC3, CCDC28B, SLC25A4, IL2, POLR1D, VIPAS39, H2BC15, AKAP8L, DCAF1, DGKD, CHST7, MED4, CTPS2, ENDOD1,
BRAP, NCAPG, MMRN1, DAZL, CD3G, GLT8D1, SCN1B, FGF12, LTA, MYO1D, SLC25A16, HMBOX1, MAB21L1, BRDT, XPO4, FSTL3, ZRSR2, ITGAV, LUC7L3, RSAD1, KLHL24, CCNA1, PMCH, SCAPER, DDX41,
IFI35, PTPRA, PDZD7, FZR1, CCDC106, CADM4, HOXC10, TLE3, CDKL5, SNX11, SLAMF1, SBNO1, DNPEP, EBI3, FOXD2, SIGLEC6, OTUD7B, RRAS, NR2C2, LIN37, SH2B2, CEP162, ANKRD40, RBMXL2, PPP4R2,
RALA, IRF3, VAMP5, LINC00588, HERC4, FAM193B, IFI44L, IP6K2, ACTL7B, CAMLG, ZNF468, CDKN2B, ATG4B, IL9, GUCY2C, CTNS, LZTS1, PPP6C, AOPEP, SEMA3D, ZNF197, SIRT1, COBLL1, GRK5, RIMBP2,
RGS9, PCYT1A, PIEZO2, CCNJ, USP19, ATP6AP1, RND1, LDHAL6B, MKRN1, SEPHS2, DNMT3B, GALNT10, FOXI1, MREG, GALNT6, LRRC2, RGS3, ITGB3, CDK5RAP1, SOCS7, SEC31B, GLP2R, ATP8A1, PAPSS2, MYOZ2,
GTF2F2, PSPC1, ZNF79, ATP2C2, AICDA, IFI30, NAALAD2, ATP2A2, PSME4, LONP1, SCGN, LAMP2, DDX1, MARK4, TAS2R10, FXR2, PAIP1, FAM50A, TRAPPC2, PAQR3, SLC38A1, SERINC3, NYNRIN, GTSE1, ATP1A3,
MTUS1, PKNOX2, DACT1, USP9X
